Organism: Homo sapiens
Source: Enrichr library Diabetes Perturbations GEO 2022
Set type: genes differentially expressed in disease samples or models against controls
Resource: https://appyters.maayanlab.cloud/#/Gene_Expression_T2D_Signatures

Down-regulated or lower (148):
RAC2, IL21R, ACTA2, CD3G, S100A6, DNASE1L3, PLXNC1, JCHAIN, CCR2, TYROBP, GBP7, IL7R, DOCK10, ARHGAP15, LAPTM5, ZBP1, GBP4, LY86, UBD, SLAMF7, CSF2RB, TLR1, STAT1, IKZF1, GBP5,
AIF1, SERPINA7, XAF1, CD19, ACP5, CCL2, CD28, KLRC1, CST7, CFB, NOTCH4, CLEC12A, CYTL1, CD3E, LCP2, REG3G, CD74, CD52, RTP4, GPR65, HERC6, DPT, CXCL13, CD48, C1QC,
ALOX5AP, TGFBI, IFITM1, CTSS, MS4A1, IL2RG, CD8A, RGS10, VIP, GPNMB, KLRD1, SP100, CD37, LRG1, GBP3, ITGB2, FCER1G, CD3D, REG3A, VCAM1, CCL19, S100A4, B4GALNT1, CD274, PSMB8,
BANK1, CORO1A, THEMIS2, CD4, MPEG1, CFH, CXCR4, PLA2G7, NCKAP1L, SERPING1, CCL3, DOCK2, GPR171, TRAF1, FXYD5, C1QB, PDYN, GBP2, XCL1, CCL5, C4B, CD53, CD79B, MYO1F, NCF4,
IFIT3, IL1B, IL2RB, CXCL9, CD86, CD69, INMT, ITGA4, ITIH4, SH2D1A, C3, LCAT, IFIT1, CXCL10, ERBB2, CTLA4, CCL8, PTPRC, PLEK, SLAMF6, GAL, WDFY4, PSMB9, MMP7, TAC1,
ARHGDIB, PYHIN1, APBB1IP, PTPN22, SELPLG, TAP1, NLRC5, DAPL1, B2M, PLAC8, IL18R1, SPRR1A, PLD4, SLA, LSP1, CYBB, AIM2, CD2, RGS1, NKG7, LCP1, PLBD1, IL18BP

Gene set: GSE41203 DBX NonObeseDiab Mm Chip Islets
Study: GSE41203
